Organism: Homo sapiens
Source: Harmonizome dataset Carcinogenome Chemical Perturbation Carcinogenicity Signatures
Set type: small molecule perturbation
Association: gene-small molecule perturbation associations by differential expression of gene following small molecule perturbation
Measurement: gene expression by L1000 assay

Increased expression (38):
- STIMATE (STIM activating enhancer)
- ABHD6 (abhydrolase domain containing 6, acylglycerol lipase)
- TLR4 (toll like receptor 4)
- PEX11A (peroxisomal biogenesis factor 11 alpha)
- MAMLD1 (mastermind like domain containing 1)
- EPHA5 (EPH receptor A5)
- SNCA (synuclein alpha)
- PPARGC1B (PPARG coactivator 1 beta)
- GPR39 (G protein-coupled receptor 39)
- SPATA17 (spermatogenesis associated 17)
- ZNF37A (zinc finger protein 37A)
- HSPA1L (heat shock protein family A (Hsp70) member 1 like)
- IL4 (interleukin 4)
- AGBL3 (AGBL carboxypeptidase 3)
- CFAP43 (cilia and flagella associated protein 43)
- ADAMTS20 (ADAM metallopeptidase with thrombospondin type 1 motif 20)
- ART3 (ADP-ribosyltransferase 3 (inactive))
- AFAP1 (actin filament associated protein 1)
- TRPC5 (transient receptor potential cation channel subfamily C member 5)
- ADGB (androglobin)
- GFRA1 (GDNF family receptor alpha 1)
- ZNF132 (zinc finger protein 132)
- PPIAL4H (peptidylprolyl isomerase A like 4H)
- CCDC198 (coiled-coil domain containing 198)
- PURG (purine rich element binding protein G)
- STX11 (syntaxin 11)
- MLNR (motilin receptor)
- TLL1 (tolloid like 1)
- THNSL1 (threonine synthase like 1)
- GTPBP10 (GTP binding protein 10)
- SLC38A4 (solute carrier family 38 member 4)
- GP5 (glycoprotein V platelet)
- IFNA8 (interferon alpha 8)
- ZNF81 (zinc finger protein 81)
- DCC (DCC netrin 1 receptor)
- IMPG1 (interphotoreceptor matrix proteoglycan 1)
- ZNF157 (zinc finger protein 157)
- SOX30 (SRY-box transcription factor 30)

Decreased expression (9):
- ENOPH1 (enolase-phosphatase 1)
- TEX10 (testis expressed 10)
- FPGS (folylpolyglutamate synthase)
- GDF15 (growth differentiation factor 15)
- CRK (CRK proto-oncogene, adaptor protein)
- NPDC1 (neural proliferation, differentiation and control 1)
- GRN (granulin precursor)
- DSG2 (desmoglein 2)
- NUSAP1 (nucleolar and spindle associated protein 1)

Gene set: CRCGN017_MCF10A.TP53.M_24H:M18
benzo[c]phenanthrene 11.36 um perturbation at 24 h in MCF10A.TP53.M (Carcinogenome)
